# HTR1A

Organism: Homo sapiens
Source: Harmonizome dataset CM4AI KOLF21J CRISPRi Gene Perturbation Atlas
Set type: gene perturbation
Association: gene-gene perturbation associations by differential expression of gene A following perturbation of gene B
Measurement: gene expression by RNA-seq

5-hydroxytryptamine (serotonin) receptor 1A, G protein-coupled. This gene encodes a G protein-coupled receptor for 5-hydroxytryptamine (serotonin), and belongs to the 5-hydroxytryptamine receptor subfamily. Serotonin has been implicated in a number of physiologic processes and pathologic conditions. Inactivation of this gene in mice results in behavior consistent with an increased anxiety and stress response. Mutation in the promoter of this gene has been associated with menstrual cycle-dependent periodic fevers. [provided by RefSeq, Jun 2012] (NCBI Entrez Gene Database, 3350)

Increased expression (275):
MYOT, AMN, LY96, PTAFR, XKR3, GABRR1, VSTM2L, FBXO40, CYP3A43, CACNG2, SHC4, RGL4, OR2H2, GLIPR1L2, EMP3, ZNF804B, TLE6, LGALS14, ABCA2, MYL3, ADRA2A, IL40, ACOT12, CIMIP4, NLRP14,
DRC5, SLC22A11, MYL7, NRROS, SPAM1, ADRB2, SDR9C7, ADAMTSL5, GPR55, PPBP, RSPO1, SOX18, OSGIN1, SH2D6, DNASE1L3, ZEB2, VSTM2A, NDST4, LRRC52, NPSR1, CEP295NL, TAS2R1, OXT, BMP2, PTGS2,
SULT6B1, MYO1A, RNF133, GSTT2, SPACA5, ITIH2, PRR22, SLC22A7, DDC, BFSP2, B3GNT3, PTGER2, TDRD9, SHISA7, ITIH6, TNS4, KIAA2012, SMIM5, C8orf74, DLL4, LGR5, ADAMTSL2, USP26, CIMAP1D, DUSP8,
RD3, TMIGD1, ADD3, TSPAN8, OR52E5, KCND3, KCND1, GATA3, UBE2QL1, IL16, GPR34, CLDN16, RAMACL, H2BC3, H4C2, RTL9, PLAAT2, VEGFD, TOMT, LOC112694756, TMOD4, GBP3, PROP1, ASIC4, GPR84,
IL1R2, IZUMO4, ATP13A4, DNMT3L, OR9H1, TBX20, SCARA5, SLC22A16, CFHR3, GJA3, CFAP74, TNFRSF13B, PRB2, PCDHB10, MTMR11, SBSN, ATP2B3, SH3TC2, TLR7, CACNA1S, ULBP3, THPO, CLEC3A, TEX101, CLDN5,
LRRD1, COL11A2, PCP2, GML, ADAM7, FAM177B, NPFFR1, SPINK9, ARG1, APOC2, HUS1B, PSKH2, ANKRD61, CRYBB2, ZP2, PDCL2, CDH10, GLYATL3, CT55, LCNL1, CEBPA, CLDN34, EFCAB3, CRYBB3, DRD2,
DRD4, SPHKAP, CTSS, DAPL1, PGR, CSF1R, MEPE, TEX29, ZNF831, FCER1G, GSDMA, SIGLEC15, FCRLB, C2CD4A, TMEM139, TIPE2, ANKS4B, RHBDL1, KLK7, PRPH, KCNV1, CEL, OCM, KRT222, MAGEB17,
GPRC5A, LST1, GHRH, XCR1, KIF12, HHIPL2, GALNT9, LPO, OR14A2, ITPKA, IL37, CHAD, BANF2, PTPN7, TEX38, BPIFC, PIK3C2G, DAND5, MMP12, MAPK11, TP53INP2, FAM161B, BTBD16, CSPG4, CARD6,
RHOJ, CD34, EPX, WNK4, WDR20, ISYNA1, KBTBD6, URM1, LMOD1, TAC1, MTERF4, ABCF2, PRELID1, SLC16A12, PRDM7, TCEA1, ITSN1, MDH2, POU6F2, NCBP2, HNRNPA2B1, COMMD10, SP140L, ADGRL2, RBM44,
TRIM47, GPR183, PTPRM, ADAMTS4, SCX, CLIC2, PKD1L1, ZNF540, FPR3, GABRB1, MSTO1, C17orf78, NUDT4, RUSF1, ZNF608, GPR39, LRP3, ADAM23, ST6GAL1, BDKRB2, SARAF, WDTC1, HERC4, SMAD4, PCYOX1,
COX6A2, ADPRS, CCZ1, ZNF786, FRMD5, BDNF, NOL10, NSRP1, PDK2, GTF2E1, KLHL27, LIN52, FNTB, STX2, FAM168B, PLPP2, FHOD1, PRIM1, ATP10D, DENR, ACTC1, DNAJC15, CBX2, HBQ1, MYOM1

Decreased expression (115):
NAGS CACNG4 INPP4B TMPRSS5 PRDM16 AOC3 KPNA7 DIABLO SPTBN4 RUNX3 HOGA1 PSORS1C2 OR14A16 LAMP5 LOC105378220 IL2RB RASGRF1 NOTO SPOCD1 UPB1 TTC36 SLC28A1 DGCR6 PLGLB1 POU2F3
MESP1 CLDN23 FERMT3 SLC25A34 LIPT2-AS1 SLA GPR37L1 IGSF22 VSTM4 CCR3 HCK HSD17B1 CYS1 GOLGA6L7 CTF1 BDH1 DOLPP1 SEMA3B NUDT17 ACTB CEP350 RPL9 SPMIP5 ACOT9 MRPS35
PTMA PCSK5 SPESP1 PRIMPOL ACADS TM6SF2 CLCN2 CCT3 MVD ANKRD46 HINT1 CAT JAG2 SLK TMEM171 PDZRN3 PMS1 SNX15 UBR1 SHISAL1 DRC10 LCAT PTGDS TRIM58 ATP2B2
ZNF792 ZBTB32 MFSD2A RSPH3 CRMP1 HLA-DMA CCNA2 VCF2 RPL10A EIF3J RPL36A C1S CALM1 ZSCAN29 CITED4 RANBP1 CARD19 APPL1 WDR27 MGA DAPK1 FAM76A HSPB8 FTL HNRNPA1
RAB3GAP2 MSRB1 COL9A1 PDGFB PFDN2 PRR3 TRAM1 ZNF695 HNRNPH2 RAVER1 GNL2 MRPS25 NUDT4B SPP1 GABARAPL1
